NFE2L2 KO MOUSE GSE29632 CREEDSID GENE 2152 DOWN
Mus musculus (genes given as human orthologs), ChEA3 benchmark signatures

Content: genes that go down after a single transcription factor is knocked out, knocked down or overexpressed (GEO study)

Genes (352):
ABHD3, ACADM, ACADVL, ACOT13, ACOX2, ACSM1, ACTC1, ACTN2, ADGRE4P, ADIG, ADIPOQ, ADM, AFP, AGR2, AGR3, AGTR2, AHSG, AHSP, AK7, AK8, ALB, ALDH1A1, ALDH3A1, ALDOB, AMBP,
AMPD3, ANGPTL1, ANGPTL3, ANKRD1, AOX1, APCS, APOA1, APOA2, APOC1, APOC2, APOF, ARHGDIG, ARSK, ASB2, ASNS, ATF3, ATP6V0D2, BDH1, BHLHE22, BHMT, BMP2, BMP2K, BPGM, BPIFA1, BPIFB1,
C1QTNF3, CALML3, CALML4, CAP2, CAPSL, CASQ2, CAV3, CCDC162P, CCDC181, CCKAR, CCL19, CCL5, CCN3, CD300LB, CD68, CDHR4, CFAP144P1, CHAD, CHCHD10, CHRNB1, CIDEA, CIDEC, CKM, CKMT2, CLEC3B,
CLSTN2, CLU, CNMD, COL11A1, COL2A1, COL9A1, COX6A2, COX7A1, COX8BP, CP, CPS1, CPT1B, CSRP3, CTH, CTHRC1, CTSS, CXCL17, CYP1A1, CYP1B1, CYP2E1, CYTL1, DAGLB, DCN, DDIT4, DDX3Y,
DEUP1, DHRS11, DHRS7C, DIS3L, DMKN, DNAH6, DNAJB13, DNALI1, DNER, DPEP1, DRC12, DYNLRB2, EBF2, EFCAB10, EFHC1, EGR2, EGR3, ENKUR, ENO3, ENO4, EPHX2, EVI2A, F2, FABP1, FABP3,
FABP4, FAM216B, FAM3D, FBP1, FFAR4, FGA, FGB, FGF12, FGFBP1, FGG, FHIT, FHOD3, FPR1, FPR2, FRMD5, FST, FXYD6, GABRB1, GC, GCLC, GDF10, GLO1, GLUL, GLYCAM1, GNMT,
GPX2, GSTA3, GSTM1, GSTO1, H2BC4, HDC, HEMGN, HJV, HSPA1A, HSPA4L, HSPB3, HSPB7, IGFBP1, IGLC2, IL1RN, INMT, IRAK1BP1, ITGB1BP2, ITGB8, ITIH3, ITIH4, ITIH5, KCNA5, KDM5D, KLHL30,
KNG1, KRT79, LDB3, LGALS3, LMOD2, LPL, LRG1, LRRC23, LRRC26, LRRC34, LRRN4, LUM, LY6D, LY6G6D, LY6K, LYPD2, LYPD6, MACROD1, MAD2L1BP, MAPK10, MARCO, MATN2, MB, MBP, MCRIP2,
MEIG1, MIEN1, MKX, MLF1, MOB3A, MORN5, MS4A1, MT2A, MTERF2, MUC16, MUC5B, MYBPC3, MYBPHL, MYH6, MYL3, MYL4, MYL7, MYLK3, MYLK4, MYOM1, MYOM2, MYOZ2, NCF4, NDEL1, NDRG4,
NFE2L2, NFKBIZ, NME5, NR2F6, NUDT12, OBSCN, OLR1, OSGIN1, OSR1, OTOP1, PAH, PCDH7, PCDHB11, PCDHB3, PCDHB7, PCDHB9, PCK1, PCTP, PDK4, PENK, PERP, PFDN6, PGAM2, PGLYRP1, PI4K2B,
PIGF, PLA2G4A, PLAAT3, PLBD1, PLEKHB1, PLG, PLIN5, PLN, PON1, POPDC2, PPARG, PPIL6, PPP1R36, PTN, PZP, RARRES1, RASGEF1B, RBM20, RBP4, RBP7, REC114, REG3G, RHAG, RING1, RNASE6,
RNF128, RNF186, RO60, ROPN1L, RPS4XP3, RRP8, RSPH1, RSPH10B, RSPH4A, RYR2, S100A4, SBSPON, SCARA3, SCARA5, SCGB3A1, SCGB3A2, SERPINC1, SERPINE1, SERPINF1, SIGLEC5, SLC10A6, SLC27A2, SLC2A1, SLC46A1, SLC6A4,
SLN, SMPX, SNORD47, SOX2, SPA17, SPI1, SPP1, SRL, STRIP2, SYNPO2L, TCAP, TCP11L2, TECRL, TENT5C, TFEC, TFF2, TFPI2, TG, THBS2, THRSP, TLR2, TMEM107, TMEM178A, TMEM182, TMEM205,
TMEM212, TMEM232, TMPRSS4, TNNC1, TNNI1, TNNI3, TNNT1, TNNT2, TPD52L1, TPP1, TREML4, TRIM5, TRIM63, TRMT61B, TTC29, TTN, TTR, TYROBP, UCP1, UGT1A10, UOX, UTY, VPS52, VTN, ZBTB16,
ZFHX4, ZMYND12
